Organism: Homo sapiens
Source: Harmonizome dataset LINCS L1000 CMAP CRISPR Knockout Consensus Signatures
Set type: gene perturbation
Association: gene-gene associations by differential expression of gene A following perturbation of gene B
Measurement: gene expression by L1000 assay

Increased expression (250):
RPS4Y1, EIF5A, JCHAIN, SLC6A8, EIF1AY, AURKB, METRN, MAP7, KDM5D, TXNIP, ASPN, CHKB, CILP, TSPAN13, SSBP2, TNFRSF17, ZNF652, CD52, CDC20, CREB1, ID1, FIS1, BAD, IL10RA, DIXDC1,
ZNF91, ZNF264, KRT20, BSG, NCOA3, TENT4A, RAB20, CA2, SAMSN1, PAFAH1B1, CD48, OGFOD3, SELENOP, CYTIP, CDKN1C, HLA-DPA1, UGT2B17, CXCL9, GNA11, CFD, NDN, PLN, PRDX2, RARRES2, FXYD6,
CD9, IMPA2, DCN, SFRP1, TGFB3, LUM, DSE, SFRP4, TMEM70, PTGIS, SLC38A1, CLIC2, RNASE1, CYTH1, AZGP1, ACTC1, TMEM165, SDF4, IQGAP2, STX8, GUK1, ACAA2, ELN, KRT19, PSRC1,
IGF1, MB, ITM2A, LMOD1, PLA2G2A, MMP2, PSMC3, DLK1, HLA-DQA1, HMGCS2, MFAP2, MDFIC, SELENOW, LSP1, PBX1, TXNDC9, TLE2, TIPRL, CPA3, TAGLN, FAM162A, CDC34, MCUB, DNAJB14, CXCL13,
GRK5, TMEM158, CRIP2, COMP, BIRC5, ATP2A3, GPX3, FBLN1, TMSB15A, PPA2, BMP4, MYH11, SDC4, ZBTB18, TNNT1, PLEKHO1, TADA2A, SIDT1, NCAM1, DENND1B, ZNF586, ST18, HNRNPL, CORO1A, CPE,
ANXA6, CCNB1, RNF125, PCNA, HMGN5, MS4A1, PDLIM3, MED28, PLK1, ADSL, AKR7A3, GPR183, CD1E, PHACTR2, GKN1, CLCA1, DPT, DCXR, CERK, SPINT2, PRKACB, PDE2A, HMGB1, NANOG, HSD17B2,
WTAP, RPA3, AKR7A2, GINS1, HMBS, ZNF124, CLEC10A, PLPP3, COPS4, NPIPB3, PCK2, CCR2, COL4A6, MT1M, GINS2, GCHFR, SNRPB, CNN1, SH3BGRL, EVI2A, ALG5, GAS6, BMP2, ALDOA, TMEM106B,
NFKBIE, UGP2, UFL1, ZDHHC4, TRIM13, MTERF3, AOC3, VPS72, LMO3, SLC29A1, COMMD8, ANKRD10, SLC26A3, THYN1, TLK2, PON3, ALDH3A2, SLAMF7, GREM1, DES, DLGAP5, KCNMB1, NUP37, PDE4A, SLC35A3,
DACT1, PPP3CB, PRKCB, COL6A2, CACNA2D2, HADHA, FAM114A1, JAM3, ITGAE, EFNB2, TSPAN5, PSMC6, DDX3Y, RBX1, KYAT3, TSPAN4, COX7A1, VPS37B, PLCL2, ITM2C, MN1, CCND2, NIT1, PCK1, LGALS13,
MICU2, ISOC1, SPAG4, MYBL2, CXCL12, GUSBP3, TMBIM4, RPS5, RPS6KA5, CRLF1, PMM2, GALNT3, PDLIM7, ZBED5, SUCLA2, RSBN1, MS4A12, TRIB3, SI, RANBP1, CENPBD2P, LTBP4, PDP1, ATG4B, PSMB1

Decreased expression (250):
IFI27, CXCL8, S100A9, XIC, S100A8, HSPA1A, HMGCS1, LCN2, AQP3, CSRP2, SLPI, TACSTD2, CXCL1, LRP4, PI3, KLK10, ANXA1, GJA1, SERPINB4, TCTA, CFB, FABP5, KRT5, SPRR2B, KRT6A,
SERPINB2, CDH2, SLC6A14, TFPI2, S100A7, TNFSF10, TCN1, SERPINB3, TRIM29, S100A10, CXADR, IL1RN, DKK1, CSTA, CRISP3, KRT6B, LAMC1, C3, DEFB1, IRS2, BASP1, MX1, CFI, LMO2, SPRR1B,
GPRC5A, TGFBI, ALCAM, CEMIP, BBOX1, CNN3, AHNAK, DEFB4A, PLK2, KLK7, LYPD1, MAFB, IFI44L, PDZK1IP1, STC2, CXCL14, SPRR3, TNFRSF10B, TM4SF1, SORD, EHD3, CTSL, RAI14, GRB7, SOX4,
KRT14, AMACR, DNAJA1, KRT15, UBE3C, IFIT3, CA12, NOLC1, SGK1, KLK11, EMP2, MYO1B, SPRR1A, CNTN1, ABLIM1, SERPINB1, FGFR1, RGS4, KRT23, CDH6, GLDC, CYP1A1, CDKN1A, CCNA2, MEIS1,
RABGGTB, HSP90AA1, DSG3, AHNAK2, SLC1A3, CAST, ADAM10, IFIT1, RCAN1, DPEP1, BCAT1, S100A12, CXCL2, CP, MAP4K4, MMP7, TUBB6, PSMB8, BAMBI, KLK6, LY6D, KRT13, GNAQ, KCTD12, LEF1,
FCGR3B, DRC9, S100A11, RHCG, RBMS1, MYOF, USP18, DUSP10, SCEL, MSLN, LAMA3, CLDN10, CEACAM6, SPON2, BAZ1A, MPDZ, ANXA2P2, YBX3, KLF2, TARBP1, PUM3, TSPAN3, ALDH1A3, ELOVL5, BEX1,
FGFBP1, CCL20, IFI44, LAMC2, PLAT, RNF167, KRT16, SNHG32, HEY1, PPP1R15A, SCGB2A2, TGM1, S100A2, ADAMTS1, NHS, WWC1, EFEMP1, DDX3X, IPO7, SERPINA5, CXCL5, TBC1D4, COL4A1, KLK8, TOMM20,
TXN, KRT1, GADD45A, CCN2, MID1, SERPINA1, HMOX1, SIGMAR1, DDX21, SMAD3, PF4, HSPA2, ALDH3B1, ASAP1, OXTR, PPL, C1S, GREB1, PTCH1, TUBB2A, NR2F2, ABCA1, KRT17, MCM2, INPP4B,
PKD1P1, OAS3, MUC16, RET, SYBU, MFAP3L, TRIM9, GAD1, S100P, PRAME, EPHA2, HAL, UTP14A, MYO10, NPIPA1, ABHD4, IDI1, LAMP3, SERPINH1, PITX3, SASH1, CAPN3, TFRC, HSPD1, BCL6,
ZMAT3, DDX11, NFIL3, CLDN1, CST1, IGF1R, EIF2S3, NOP16, LIMS1, DKK4, CASK, KLK13, SMC1A, H2BC5, RNPS1, EDNRB, LAMB1, CEBPB, SCGB2A1, PPBP, MYO1C, STOM, LRIG1, TYRP1, ICAM1

Gene list: CA6
carbonic anhydrase VI. The protein encoded by this gene is one of several isozymes of carbonic anhydrase. This protein is found only in salivary glands and saliva and protein may play a role in the reversible hydratation of carbon dioxide though its function in saliva is unknown. [provided by RefSeq, Jul 2008] (NCBI Entrez Gene Database, 765)
Link: https://ncbi.nlm.nih.gov/gene/765
